Organism: Homo sapiens
Source: Harmonizome dataset CM4AI KOLF21J CRISPRi Gene Perturbation Atlas
Set type: gene perturbation
Association: gene-gene perturbation associations by differential expression of gene A following perturbation of gene B
Measurement: gene expression by RNA-seq

Increased expression (228):
ZNF804A, GH2, NLRP1, ADGRE3, ARL5C, CHRM1, GATA6, MSC, GLOD5, SAMD11, IL21R, SPDYC, TEX101, APOBEC1, RASSF10, SH3TC2, SP100, GRIN1, KLLN, LRRC8C-DT, MEIKIN, ITGBL1, GPR149, MSMP, NECTIN4,
IL12RB1, SHOX2, PRRT1B, COA1, SERPINB4, SLC22A10, TMEM176B, FABP1, COL19A1, SPINK6, COX4I2, SRMS, ASB15, NYAP2, FGL1, INSM2, LRRC10B, LOC124909439, CELA1, TRPC5OS, CD69, CRX, ANKK1, ATOH1, SFTPB,
PTGFR, KRT20, AADACL4, HBA1, SLC22A13, FOLR2, RSPO3, ADH1A, SHCBP1L, TAS2R13, ACKR5, AANAT, ELOVL3, MLN, PROZ, FOXC2, OR52E5, GPR37L1, HNRNPCL3, ZAR1, ZNF726, SPMIP11, LITAFD, SERTM2, GARIN5B,
DIPK2B, RTL9, GPRASP3, OTOS, SOAT2, PRG4, ASIC3, DTHD1, OAS2, MEOX2, OAS1, NKX2-4, RLBP1, ATP13A5, RS1, TUBA3D, ZBTB16, OPN5, C1QTNF9, SLAMF7, GZMM, TACSTD2, OR7C1, NXPE1, ITK,
CPED1, PRDM13, ITGB7, POF1B, CNPY1, APLNR, ZNF132, CRHBP, GNA15, LRCOL1, CMTM5, PRND, C2CD4A, PRSS55, ZNF385C, ACKR3, DLX3, EPO, LHX2, HHATL, C2orf66, MKRN3, KCNV1, CHRNA6, C8orf89,
DHH, MUCL1, AQP11, TRAK2, PCDHGA4, ODF4, CLEC4G, CDH19, NPBWR1, CPA5, SLC6A13, SLC32A1, RNASE11, LRRC74B, FXYD4, IL37, C22orf31, STOML3, SERPINA11, MMRN1, ZNF831, NR2F2, IL23R, GOLGA8N, GPAT2,
ABCA4, NMUR2, HMX1, GALNTL5, RAD9B, ZAP70, ITGAX, MMP10, HEPACAM, MMEL1, KIAA0825, ORM1, ZPLD1, CSDC2, LAMP3, GREM1, APOL3, OR14A16, SERPINB3, TEX35, WDR11, PHYHIPL, ROCK1, SLC39A4, CCDC154,
CSMD3, MGAT4A, TMEM145, CLTCL1, NUDCD1, FKBP6, LSM12, SNX30, FIMP1, STARD9, COL17A1, ARHGAP15, OR56A4, SERPINA10, COMMD7, CCNL2, RDH5, SLC46A3, SMKR1, ZSCAN31, RNF216, PKDCC, SIVA1, PLEKHO2, TSHZ3,
PIERCE2, ZDHHC3, DCAKD, GATD3, SLC2A2, SIRAL1, PLCH1, POGK, DNAJC5, ADH4, MTX2, SNX5, BACE2, NEFH, PCDH9, CCDC124, BABAM2, HESX1, RAI14, DHODH, ITGB1BP2, NDUFB6, BACH1, PIERCE1, TSPAN2,
AHCTF1, TMEM126A, NEMP1

Decreased expression (100):
ZBED6, CACNG2, SPARCL1, CLN8, GNAT2, TDRD3, FUT6, KAZN, AHCY, C5AR1, EIF4G3, TEX46, MBOAT4, RNF212B, TBC1D28, GPR26, RRP15, FETUB, SACK1A, THEM5, PARP15, IL6ST-DT, LIX1, CNOT6, ZNF541,
FAT1, RUBCN, ZNF701, GPR150, MEPE, LRRN4, RIIAD1, CLEC20A, ANGPTL8, RNF128, TMEM255A, CDC20B, ULK4, PGLYRP2, DDX18, GDF6, ABCC11, RAG2, CEL, TNC, SLC6A3, C2orf92, MYO7A, GAB1, SPAG1,
EPN2, TSHZ2, BCAP31, ALOX12, ZSCAN5A, MYRF, RAPH1, ARAF, BUB1B, C1orf52, PRKAR1A, SEC31B, NAP1L5, STRADA, RNF144A, PCDHB16, GPHRA, MAK, TMED7, PTPRN, KLHL20, SCLT1, PTPRT, SV2C, MAP1A,
EMC4, ABCC3, CORO1C, CEP43, LOC122539214, MAP4K2, DLGAP3, CBX1, ART5, NPHP3, ZC3HAV1L, PABIR3, SLX4IP, TAC4, FAHD2B, CNKSR2, SAXO2, ADGRB3, BNIP3L, ZNF598, GRID2IP, MCUB, KAT8, PHTF2, SARAF

Set: MEX3C
mex-3 RNA binding family member C. This gene encodes a member of a family of proteins with two K homology (KH) RNA-binding domains and a C-terminal RING-finger domain. The protein interacts with mRNA via the KH domains, and the protein shuttles between the nucleus and cytoplasm. Polymorphisms in this gene may contribute to hypertension. [provided by RefSeq, Oct 2009] (NCBI Entrez Gene Database, 51320)
